Gene set: LJP006 MCF10A 24H-AZD-5438-10
Species: Homo sapiens
Database: Enrichr library LINCS L1000 Chem Pert
Set type: genes differentially expressed after treatment with a drug or compound
Resource: https://clue.io/

Up-regulated or higher (172):
A2M, ABCA1, ACKR3, ADD3, ADH1B, ADIPOQ, ALDH5A1, ALDH6A1, ANGPTL2, AP3S1, APOE, AQP9, ASPN, ATP2B1, ATP6AP1, ATXN1, BBX, BLNK, BNIP3L, BSG, C1orf54, CA12, CADM1, CALCRL, CAV1,
CCL20, CCL5, CCL8, CD209, CD4, CD9, CDH3, CEP70, CFB, CFD, CFI, CILP, CKB, COL11A1, COL5A2, COL6A1, COLEC12, CPB1, CPE, CTSK, CTTN, CXCL8, CYBA, DHCR7, DIRAS3,
DKK3, DOK5, DSP, ECM1, EGLN3, EGR1, EIF5A, ENO2, EPHX1, ERBB4, EXPH5, F13A1, FABP4, FAM107A, FBN1, FCER1G, FCGR2B, FCGR2C, FCGR3B, FHL1, FN1, FRY, G0S2, GABARAPL1, GAP43,
GPM6A, GPM6B, GPNMB, GPRC5B, GPX3, GSTM3, GUCY1B1, H1-2, HBB, HCAR3, HGF, HHEX, HILPDA, HLA-DQA1, HS2ST1, HSD11B1, IFI27, IFITM1, IGFBP2, IGFBP3, IGFBP5, IKZF1, IL1R1, IL6, INHBA,
ITFG1, ITGAV, ITM2C, KCNJ2, KCTD12, KRAS, LCN2, LGALS3, LRRC17, LTBP1, LYZ, MAN1A1, ME1, MEIS2, MMP9, MXI1, MXRA5, MXRA7, NOX4, NQO1, NR4A2, OPTN, P4HA1, PCK1, PDGFRA,
PDZD2, PLBD1, PLIN1, PLPP3, PLPPR4, PLTP, PLVAP, PRKAR2B, PRKCI, PTGS1, PTPRC, QPRT, RASGRP1, RBP4, RGS5, RHOBTB3, RNASET2, SCD, SCD5, SDC2, SERPINF1, SFRP4, SLC16A6, SPAG4, SPARCL1,
SST, STC1, SULF1, TBC1D9, TCF4, THY1, TIMP3, TM7SF2, TMEM45A, TRAK2, TRD, TSPAN7, TTC3, TWIST1, TYROBP, VTCN1, VWA5A, XIST, ZNF148, ZNF331, ZNF91, ZSCAN18

Down-regulated or lower (102):
ADGRG2, AKAP1, AKR1B10, ALCAM, ALDH1A1, ANP32E, ARHGEF2, ATP1A1, AURKA, BAZ1A, BUB3, CARD10, CCNA2, CCT3, CDC20, CDC25A, CDC25B, CDC42EP3, CDK1, CDKN3, CKS2, CLTA, CLTC, COTL1, CSE1L,
DDIT4, DDX39A, DNAJA1, DNAJB1, DPYSL2, EIF4E, EIF5A, ERH, EZH2, FBL, FOSL1, GCH1, HEATR1, HK1, HNRNPA1, HOXA5, HSP90AA1, HSPA8, HSPH1, JADE2, JMJD6, KIF14, KPNA2, KRT15, KRT23,
KRT7, KRT81, LBR, MALL, MARCKS, MCL1, MCM5, MICALL1, MKI67, MKNK2, MTHFD2, MYC, NET1, NOP56, NUP62, PCNA, PFKP, PLAC8, PLEKHM1, PLK1, POLE2, PPP2R2A, PSMG1, RAE1, RBM14,
RPS11, RPS26, RTCB, S100A2, SERPINB5, SFN, SLIRP, SNRNP40, SNRPB, SRSF3, SUPT16H, SUV39H1, TAGLN2, TBL1X, TCN1, TIMM9, TIPARP, TNFRSF10B, TRAPPC3, TUBA4A, TXLNA, TYMS, U2AF1, UBE2C, UBE2S,
USP22, WEE1
